AC-96-OO08_0.01uM
Homo sapiens, Harmonizome dataset NIBR DRUG-seq U2OS MoA Box Gene Expression Profiles

Dose=0.01uM, cyclosporin A, Cyclophilin D Inhibitors;binds to cyclophilin;Cyclophilin modulator;Calcineurin inhibitor;Cyclphilin A Inhibitors targeting PPIA, PPID, PPP3CA, PPP3CB, PPP3CC, PPP3R1, PPP3R2 (Novartis, 5284373)

Link: https://pubchem.ncbi.nlm.nih.gov/compound/5284373
Set type: drug perturbation
Association: gene-drug perturbation associations by differential expression of gene following drug perturbation
Measurement: gene expression by RNA-seq

Increased expression (1):
- RPS16 (ribosomal protein S16)
